# CRCGN015_MCF10A_48H:J09

Organism: Homo sapiens
Source: Harmonizome dataset Carcinogenome Chemical Perturbation Carcinogenicity Signatures
Set type: small molecule perturbation
Association: gene-small molecule perturbation associations by differential expression of gene following small molecule perturbation
Measurement: gene expression by L1000 assay

ethinyl estradiol 11.03 um perturbation at 48 h in MCF10A (Carcinogenome)

Increased expression (15):
TIMM22, PNKP, ABCC5, DHDDS, MAP3K4, VAPB, CLSTN2, SLC2A9, TBX19, WFS1, THBS4, AGO2, EPB41L5, RNMT, TRIM9

Decreased expression (10):
S100A8 KRT14 MT2A LOC124907782 TSPAN4 HMG20B CRCT1 CLDND1 CEBPZ HEBP1
